Gene list: 9hr tetracycline
Species: Rattus norvegicus
Database: Enrichr library TG GATES 2020
Set type: genes differentially expressed in rat or human cells and tissues after a compound
Resource: https://toxico.nibiohn.go.jp/english/

Genes (228):
Abhd13 Acad11 Acot12 Adgrf5 Aebp2 Agpat3 ALDR5 Alg13 Alpl Amn1 Andpro Ankrd34a Ankrd46 Ankrd60 Api5 Arid1b Arl6 Arnt Arrdc3 Arsk Asb3 Aspg Atosa Atp9a Azin2
Bcl2l11 Bean1 Bhlhe41 Bscl2 C11h21orf91 C14h5orf52 Caprin1 Cav2 Ccdc69 Ccnt2 Ccr3 Cdc73 Cdr2 Cenpu Chmp1b Cisd2 Cldn18 Clic2 Cmc1 Cmpk2 Corin Crebrf Cry1 Ctdspl Cxcl10
Cxcl12 Cyp7a1 Ddx31 Dgkk Dhx30 Dock8 Dpy19l3 Dyrk2 Edem1 Efna1 Egr1 Ehhadh Eif2s3 Eif4ebp3 Epb41 Eprs1 Exoc3 Fchsd2 Ferry3 Flrt1 Fn3krp Foxh1 Foxp1 G2 G6pc2
Gbx2 Gcnt2 Ggnbp2 Gldc Glt1d1 Gpt2 Gpx2 Grb2 Grm8 Grpr H6pd Hacl1 Hamp Herc3 Hnrnpdl Homer1 Hs2st1 Hsd17b7 Hsp90ab1-ps23 Hycc2 Id2 Idnk Igfbp1 Insig2 Ip6k2
Irf7 Isg15 Ivns1abp Jak1 Junb Jund Kctd9 Kiaa1191 Klhl2 Lama3 LOC102546572 LOC102546784 LOC102547700 LOC102549942 LOC102554507 Lpin2 Lrfn1 Lss Ly6al Mal2 Map2k6 Map7 Mars1 Mbnl2 Mphosph10
Mthfd1 Mybpc1 Nap1l5 Nceh1 Ncoa4 Nemf Nhlrc2 Nhsl3 Nol4l Npas2 Nr1i2 Osbpl5 Pabpc4 Pacsin2 Paip1 Pdcd4 Pde8a Pdyn Peli2 Per3 Pex5l Pnrc1 Pou3f3 Ppara Pptc7
Prl2b1 Proser2 Prss23 Prss37 Pum1 Rab40b Rapgef5 Raph1 Rbm15b Rbm39 RGD1308143 Rgs16 Rhobtb1 Rimklb Rimoc1 Rit2 Rnf170 Rorb Rtel1 Rusc2 Sardh Sdc4 Sec23b Senp7 Serpine2
Sesn1 Sfxn1 Sgsm3 Sh2d4a Sh3bgrl Sh3bp5 Slc22a19 Slc24a4 Slc25a33 Slc2a1 Slc2a9 Slc6a4 Slc6a8 Smad6 Smarca5 Smoc1 Snap29 Sowahc Srsf11 Dst Susd2 Sv2b Syndig1l Tc2n Tdp2
Tfrc Thoc3 Tle1 Tlr4 Tmem131 Tmem140 Tmem163 Tmem260 Tmem59l Tnrc6a Trmt2a Tspan33 Tstd3 Ttk Ttll10 Tuba4a Tut4 Txlng Ube2ql1 Ufl1 Uxt Vav3 Vom1r90 Vps36 Wasl
Wdfy1 Wdpcp Zap70
